Set: LJP008 MCF7 24H-I-BET-10
Species: Homo sapiens
Database: Enrichr library LINCS L1000 Chem Pert
Set type: genes differentially expressed after treatment with a drug or compound
Resource: https://clue.io/

Up-regulated or higher (88):
TSC22D3, DNAJC6, CCDC86, TSPAN3, KCNK3, H2BC12, CYBA, CEMIP2, APPBP2, RYBP, EIF1AY, SEPTIN10, CPB1, CAP1, DAPK1, VCL, ABAT, RPS4Y1, CHST12, ASMTL, ACKR3, HES1, ABCC10, ME1, H1-2,
TMEM100, DDIT4, APMAP, TENT5A, PIK3R3, IFI6, ALDOC, GSN, CLU, PALLD, NEFH, WWC3, LUC7L3, LGALS1, NEBL, H2BC5, PTCH1, DDX3Y, SRGN, VIM, TUFT1, CREM, EAF2, ENAH, PBXIP1,
ANXA5, TXNRD1, UCP2, H2AC6, IFI27, H2BC12L, GLRX, HLA-DQA1, STAT1, LRP4, CD55, GRN, PIP5K1B, CKB, ATP5IF1, PLCB3, TENT5C, CTSL, CYP1B1, BTG2, FLRT3, GALC, CDKN1C, TSPAN12, WASHC4,
MARCKSL1, PIK3R1, ITM2C, STXBP1, BNIP3L, TBX3, BST2, SMAD3, TAX1BP1, BEX1, GATA3, AAMDC, TXNIP

Down-regulated or lower (141):
- ADORA2B (adenosine A2b receptor)
- AK4 (adenylate kinase 4)
- ALDH1A3 (aldehyde dehydrogenase 1 family member A3)
- ANK3 (ankyrin 3)
- ANPEP (alanyl aminopeptidase, membrane)
- APOBEC3B (apolipoprotein B mRNA editing enzyme catalytic subunit 3B)
- ASPM (assembly factor for spindle microtubules)
- ATAD2 (ATPase family AAA domain containing 2)
- BDH1 (3-hydroxybutyrate dehydrogenase 1)
- C1R (complement C1r)
- CALB1 (calbindin 1)
- CANT1 (calcium activated nucleotidase 1)
- CCNA2 (cyclin A2)
- CD200 (CD200 molecule)
- CDC20 (cell division cycle 20)
- CDC45 (cell division cycle 45)
- CDK1 (cyclin dependent kinase 1)
- CEACAM5 (CEA cell adhesion molecule 5)
- CENPU (centromere protein U)
- CFLAR (CASP8 and FADD like apoptosis regulator)
- CHIC2 (cysteine rich hydrophobic domain 2)
- COL1A1 (collagen type I alpha 1 chain)
- COL6A2 (collagen type VI alpha 2 chain)
- CRISP3 (cysteine rich secretory protein 3)
- CRYBG1 (crystallin beta-gamma domain containing 1)
- CXCL14 (C-X-C motif chemokine ligand 14)
- DCK (deoxycytidine kinase)
- DDAH1 (dimethylarginine dimethylaminohydrolase 1)
- DDR1 (discoidin domain receptor tyrosine kinase 1)
- DEPTOR (DEP domain containing MTOR interacting protein)
- DSCC1 (DNA replication and sister chromatid cohesion 1)
- DTL (denticleless E3 ubiquitin protein ligase adapter)
- ECT2 (epithelial cell transforming 2)
- ELOVL6 (ELOVL fatty acid elongase 6)
- EMP1 (epithelial membrane protein 1)
- EPCAM (epithelial cell adhesion molecule)
- EREG (epiregulin)
- ESR1 (estrogen receptor 1)
- EXPH5 (exophilin 5)
- EYA2 (EYA transcriptional coactivator and phosphatase 2)
- FABP5 (fatty acid binding protein 5)
- FBLN1 (fibulin 1)
- FHL2 (four and a half LIM domains 2)
- FOXG1 (forkhead box G1)
- FXYD3 (FXYD domain containing ion transport regulator 3)
- GGH (gamma-glutamyl hydrolase)
- GINS1 (GINS complex subunit 1)
- GLUL (glutamate-ammonia ligase)
- GTF3A (general transcription factor IIIA)
- GUCY1B1 (guanylate cyclase 1 soluble subunit beta 1)
- GUSBP3 (GUSB pseudogene 3)
- HOMER3 (homer scaffold protein 3)
- HOXB2 (homeobox B2)
- HOXC10 (homeobox C10)
- HPGD (15-hydroxyprostaglandin dehydrogenase)
- ICAM3 (intercellular adhesion molecule 3)
- IER3 (immediate early response 3)
- IFRD2 (interferon related developmental regulator 2)
- IGL (immunoglobulin lambda locus)
- JADE2 (jade family PHD finger 2)
- KIF14 (kinesin family member 14)
- KRT15 (keratin 15)
- KRT18 (keratin 18)
- KRT19 (keratin 19)
- KRT23 (keratin 23)
- LEF1 (lymphoid enhancer binding factor 1)
- LMNB1 (lamin B1)
- LOX (lysyl oxidase)
- MAFF (MAF bZIP transcription factor F)
- MAL (mal, T cell differentiation protein (MAL blood group))
- MCM2 (minichromosome maintenance complex component 2)
- MCM5 (minichromosome maintenance complex component 5)
- MCM6 (minichromosome maintenance complex component 6)
- MCTP1 (multiple C2 and transmembrane domain containing 1)
- MICAL2 (microtubule associated monooxygenase, calponin and LIM domain containing 2)
- MREG (melanoregulin)
- MRPL15 (mitochondrial ribosomal protein L15)
- MUC16 (mucin 16, cell surface associated)
- MYB (MYB proto-oncogene, transcription factor)
- NETO2 (neuropilin and tolloid like 2)
- NIBAN1 (niban apoptosis regulator 1)
- NMU (neuromedin U)
- NR1H2 (nuclear receptor subfamily 1 group H member 2)
- NREP (neuronal regeneration related protein)
- PBK (PDZ binding kinase)
- PCLAF (PCNA clamp associated factor)
- PCNA (proliferating cell nuclear antigen)
- PCOLCE (procollagen C-endopeptidase enhancer)
- PDLIM1 (PDZ and LIM domain 1)
- PDLIM4 (PDZ and LIM domain 4)
- PLK1 (polo like kinase 1)
- PLTP (phospholipid transfer protein)
- POLE2 (DNA polymerase epsilon 2, accessory subunit)
- POLE3 (DNA polymerase epsilon 3, accessory subunit)
- POSTN (periostin)
- PRSS23 (serine protease 23)
- PTGER2 (prostaglandin E receptor 2)
- PYCR1 (pyrroline-5-carboxylate reductase 1)
- RACGAP1 (Rac GTPase activating protein 1)
- RAD51AP1 (RAD51 associated protein 1)
- RCAN1 (regulator of calcineurin 1)
- RFC3 (replication factor C subunit 3)
- RFC4 (replication factor C subunit 4)
- RFC5 (replication factor C subunit 5)
- RRM2 (ribonucleotide reductase regulatory subunit M2)
- S100A14 (S100 calcium binding protein A14)
- S100A2 (S100 calcium binding protein A2)
- S100A6 (S100 calcium binding protein A6)
- S100A9 (S100 calcium binding protein A9)
- SCGB2A1 (secretoglobin family 2A member 1)
- SCGB2A2 (secretoglobin family 2A member 2)
- SERPINA1 (serpin family A member 1)
- SERPINB13 (serpin family B member 13)
- SLC1A3 (solute carrier family 1 member 3)
- SLC25A14 (solute carrier family 25 member 14)
- SMAD1 (SMAD family member 1)
- SORBS2 (sorbin and SH3 domain containing 2)
- SORL1 (sortilin related receptor 1)
- SPDEF (SAM pointed domain containing ETS transcription factor)
- SPRR3 (small proline rich protein 3)
- ST14 (ST14 transmembrane serine protease matriptase)
- ST6GALNAC2 (ST6 N-acetylgalactosaminide alpha-2,6-sialyltransferase 2)
- SUMO3 (small ubiquitin like modifier 3)
- SUV39H1 (SUV39H1 histone lysine methyltransferase)
- TFF3 (trefoil factor 3)
- TFPI2 (tissue factor pathway inhibitor 2)
- TFR2 (transferrin receptor 2)
- TLCD3A (TLC domain containing 3A)
- TM4SF1 (transmembrane 4 L six family member 1)
- TMPO (thymopoietin)
- TNC (tenascin C)
- TNS3 (tensin 3)
- TOP2A (DNA topoisomerase II alpha)
- TPBG (trophoblast glycoprotein)
- TPSAB1 (tryptase alpha/beta 1)
- TPX2 (TPX2 microtubule nucleation factor)
- TSPAN8 (tetraspanin 8)
- UBE2C (ubiquitin conjugating enzyme E2 C)
- UBE2E3 (ubiquitin conjugating enzyme E2 E3)
- VCAN (versican)
- XBP1 (X-box binding protein 1)
